S1PR3 knockdown 96h MCF7
Homo sapiens, Enrichr library L1000 Kinase and GPCR Perturbations

Set type: genes differentially expressed after knockdown, knockout, mutation or overexpression of the named gene
Resource: https://clue.io/

Up-regulated or higher (300):
CDKL5, TRIM46, CAPN10, PDGFB, MAFG, GABRA3, CABP2, KPNA6, KIRREL1, CARD14, DGCR5, DNASE1, AKAP1, CNKSR2, OR2H2, TIMP3, ZNF221, TNFRSF21, S100G, MAP1A, HSPB6, OPN1SW, COL19A1, LMF1, CPED1,
USP2, RAVER2, JUN, FLJ20712, HOXC8, PLXNA1, USP29, ZNF287, MTSS2, LHX3, LOC100131532, PRPH2, CHRM5, CCDC40, KLHDC3, PTP4A3, LATS1, TSC1, EDDM3B, DLX2, TTTY2, KLRA1P, ELAC2, SH3BGR, CTSK,
GTPBP2, TAS2R3, HLA-DRB6, PREX2, MGAT4C, JPH2, ENGASE, FRMPD4, AJAP1, SPINT3, PTTG2, KRTAP2-4, HUWE1, EEA1, POLL, TNNI3K, TMEM8B, AIRE, BFSP2, PCDH11X, ATXN2L, KIAA0509, HFE, TAB2, GPATCH8,
CD2AP, BMP15, UBQLN3, TACR1, COPS2, EPHA5, STAP1, NYX, VSX1, PPEF1, SPAM1, BRD7P3, CDC40, PARP4, COX10, FBXO24, MSTN, ARHGEF15, PPBPP2, GNAT1, MAB21L4, ZNF10, FMO6P, HIF3A, DHX8,
MTMR10, NECAB2, EXOC3, EHD4, SPMAP2, SLC19A4P, SLC12A5, CYLC2, SLC5A4, RCL1, PACC1, TBR1, RNF185, ORAI3, NPY2R, G3BP1, AARS1, SMIM2, SSTR3, ZNF197, KIF26B, VAC14, NFYA, AMOT, LZTS1,
EMX1, EPB41L5, FGF12, SYT5, PKDREJ, PRKAG2, GRIN2B, HIGD1B, ATP5PF, GCN1, KCNH1, KCNJ5, KRT37, ZNF280A, CHRNE, KCNJ4, TBC1D29P, EIF3I, RNF17, A1CF, VPS11, ZMYM3, LLGL1, CERNA1, FOXE3,
CORT, DIAPH2-AS1, DNAJC28, BTNL2, ROGDI, ELMO2, ZNF767P, MZF1, RIT2, IFNB1, SCAND2P, MAGEB4, DPP3, GPR173, CACNA1I, INTS1, PLCD1, DRICH1, PPP2R5A, H2BC13, CHD5, ZNF44, ARHGAP44, MYEF2, MAPK13,
H2BC21, ASCL3, TSSK2, OTOF, SRCAP, OMP, TRAPPC9, POU6F2, PLEKHA2, IFNA14, KANK1, PMS2P4, FBXW10B, ZNF609, PAX2, ADAMTS6, KNL1, PPP1R14D, P2RX6, HCRTR1, PPARD, EPM2A, KIF25-AS1, TMC7, ARSD,
ALDOC, AKAP6, CSN3, SEMA3F, LOC100505960, TSC22D3, PFDN6, GPR85, RRH, LGALS8, RNF122, RBKS, C9ORF38, LGALS13, CLEC1A, SLC4A1AP, HOXA3, KCNK13, CEP41, ATXN3L, PAFAH1B2, IFNA1, PLP2, NPHP1, FBP2,
GRID2, GAPDHS, SEPTIN4, LRRN2, SMG5, EEF1A1, GGNBP2, VPS50, VAMP5, XCR1, CKMT2, SCN10A, SPEG, RAD21, RBM6, PIEZO1, SMG7-AS1, ZNF214, HNRNPA3P1, CYP11B2, KCNH6, SLC66A2, GIGYF2, PDE6A, USP49,
CDH10, ARMCX4, SLC45A2, MYO15A, ASMTL-AS1, KIAA1549L, CSTF2, ADD1, CBLIF, HR44, RASSF8, ZNF407, MYBPC3, TECTA, PPP1R3A, APOL5, PCYT2, FASLG, ZNF264, IDO1, SLC2A4, SREK1, THTPA, WFDC8, EDA,
SLC12A3, TDRKH, ZNF669, COA4, RBMY2FP, CNOT4, KALRN, CASP10, CABP5, KRT19P2, CAMK4, MYO6, PURG, HMGA2, TAS2R4, RPL36, GRIN1, CCNI, NIPBL, VPS13B, SNN, ZNF484, GRK1, PPP1R2C, CNR1

Down-regulated or lower (300):
ANP32B, DDX24, CSNK1G1, MAP3K10, BARD1, FBXO11, TNFRSF8, ATXN7L1, CCDC198, IL16, KLF5, RRM1, CENPF, HCLS1, DDX28, PRKAR2A, DGKQ, MSH3, FRK, ARPC1B, GALK1, POLR2I, CTDSP2, RPP38, MBP,
SPOUT1, SLC35B1, RAD9A, WEE1, PCMT1, ANGPTL7, CYP20A1, FNBP1L, REPS1, SEMA3A, MTERF1, CBARP, ERCC3, SEC62, GMFB, FANCE, RGS11, RAB3B, ASNSD1, TMEM40, COMMD4, WDR4, KCTD9, METTL5, NEDD8,
KLK12, NUP188, ENTPD5, ZCCHC10, GHRHR, NLGN4Y, TRBV10-2, TRIM14, PAGR1, TJP1, HS3ST3B1, RAB6A, ATG2B, DEF6, ZBTB14, TIMM50, SRR, KCTD7, TIMELESS, RAI2, CAPN5, TTC38, HLF, TRIM66, PTGES3,
PYGO1, CRBN, SLC19A1, GABPA, SYNGR3, CYP2R1, SREK1IP1, LAMTOR5, MTHFD1, KIAA0087, COQ3, PGD, CSF2, SDHB, QKI, PAPPA, METAP2, OPRM1, TIMM9, ABCD3, ZNF813, ZP2, GABPB1, MMP17, RBM34,
SNRNP27, OSM, FAIM, RINT1, TIMP4, UBA3, TGFBR2, NSL1, FAM50B, ADRB1, SERPINB8, ERG28, RAPSN, OR10C1, CD72, RFC2, FGB, PARPBP, ETNK1, RPS3, DDX42, NCAPG2, TCP1, EIF6, SETD4,
ECE2, CHEK2, PTPN1, SEC24D, ITGAE, SNX2, RBM15, ZFTA, PBK, RPL39, NHP2, SNTB2, MAPKAPK3, PCNA, PYCR3, EXOG, C10orf88, ITGB1BP1, ATP6V0A2, NAALADL1, CDC25B, PIGT, OBP2A, GOLGA2, TMEM50A,
PUS3, UBR7, DPEP2, CSHL1, SLC22A5, NRF1, CSPG5, CDC25A, SAFB, PIMREG, SPAG5, ARHGAP11A, LTBP3, UBTF, LRRC14, RPH3A, PKMYT1, TEX264, ATG13, KLK3, KSR1, HOOK2, FH, FBLN5, GPR27,
REV1, RBMS1, EBNA1BP2, LILRA5, EXTL3, CXCL12, VBP1, KLRD1, SRRM1, STK16, SLC6A20, E2F1, TMX1, RPA1, PAK1IP1, SCML2, C22orf46P, CFP, DLEU2, MYD88, CHD3, CHRNA6, ABHD5, NPDC1, TMED2,
CYB561D2, C2CD5, MLH3, SS18L2, COLGALT1, CD160, RASSF4, MYCBP, RAB1B, ZNF12, CDK5R2, RPSA, ASPM, KIF2C, G6PC1, PSMG1, KLHL1, TUBA4A, BRCC3, PARP1, L3MBTL1, OR2B6, ZNF226, R3HCC1, PARD6B,
CDK4, RALGPS2, APC2, BZW2, SH3BP2, PSMC6, PIWIL2, NUP58, RFC4, NKX2-8, BUB1, GOLT1B, SLC15A1, NACA2, BLTP3B, CYB5A, WDR11, RBM7, ZNF200, KRTAP5-8, FHIP2B, KLHL25, POLE2, WSB1, KIF14,
SLK, ASTN2, SMPDL3B, MARCHF8, WRAP53, EDEM3, POLR2D, BLCAP, PIGK, ATG12, RPN1, PKNOX1, LBR, LRP5L, SET, ACOT7, ADAM11, HADH, OCLN, FAM3A, GNA14, KPNA3, MCPH1, SORBS3, RAE1,
CHMP4A, CETN3, RERGL, CSTF2T, ZSCAN32, COG5, TRMT61B, SSTR1, XPO1, MPZL1, ITPRID2, RALB, MAP3K9, HJURP, TPRA1, SH2D4A, CHUK, GINS1, PSME1, DSN1, GFPT1, PELI2, ZDHHC3, PML, ELP6
